BRD-K57080016_-666_SKMEL28_6.0_h_80.0_um
Homo sapiens, Harmonizome dataset LINCS L1000 CMAP Signatures of Differentially Expressed Genes for Small Molecules

Set type: small molecule perturbation
Association: gene-small molecule associations by differential expression of gene following small molecule perturbation
Measurement: gene expression by L1000 assay

Increased expression (93):
1060P11.3, ABLIM1, ACD, ACKR3, ADH1B, AKR1B10, AKR1C1, AKR1C2, AKR1C3, ALDH1A1, ALDH3A2, ARL4C, ASNS, ASS1, AUTS2, BEX1, C14orf132, CBS, CD24, CD36, CES2, CLC, CLCA1, CLEC2B, COL11A1,
COL1A1, COL3A1, CPE, CRABP2, CRYAB, CXADR, DDIT4, DEPP1, DHRS3, DOK5, DSP, EFEMP1, FABP4, FCGBP, FGFR3, FGG, FHL1, GAS6, GPX2, GSE1, IGFBP5, ITM2C, KRT15, LAMP3, LGALS4,
MAF, MFAP5, MPC2, MTHFD2, MUC13, MXRA5, MYO1D, NCAM1, NFIL3, NUPR1, OLFM4, PAPSS2, PBX1, PCK1, PCK2, PEG10, PLPP1, PTGIS, PTP4A3, RARRES2, RBM3, RGCC, RNASE4, SDC1, SELENBP1,
SELENOP, SLC7A11, SLC7A5, SOX4, SPINK1, SPINK4, SULF1, SYNPO, TF, TFF1, THBS1, THBS2, TNS1, TSC22D3, TUBB2A, TXNIP, UBQLN2, ZHX2

Decreased expression (89):
AKAP12 ALDH1A3 BAG3 BCL2A1 C3orf52 CAPN3 CCL18 CCN1 CCND1 CDK5R1 CHSY1 CXCL13 DDX39A DKK1 DLC1 DNAJB1 DUSP14 DUSP4 DUSP5 DUSP6 ECM1 EFHD2 EGR1 EGR3 ELK3
EXOSC4 FAM3C FCMR FOSL1 HBEGF HES1 HMGA2 HMOX1 HPRT1 HSPA6 HSPA8 IER3 IGHM ITGA6 KCNN4 KCTD5 LAMC2 LEF1 LGALS1 LIF LTF MACF1 MAFF MAGEA3 MAGEA6
MIOS MYC NAV3 NDP NOSIP NOTCH2 NPY NT5E P2RX5 PCDH9 PGGHG PHLDA1 PHLDA2 PLAT PLAUR PLCB3 PRKCH PTPN12 RGS4 RRP1B SATB1 SERPINI1 SLC20A1 SMTN SORL1
SPRY2 SPRY4 ST3GAL5 STC1 STK32B TACSTD2 TARP TCIM TEX10 TIMP1 TM4SF1 TNC USP6NL WWTR1
